Gene set: Vitamin K4_MIA PaCa-2
Species: Homo sapiens
Database: Harmonizome dataset Tahoe Therapeutics Tahoe 100M Perturbation Atlas
Description: Vitamin K4 perturbation in MIA PaCa-2 cell line (Tahoe Therapeutics)
Set type: drug perturbation
Association: gene-drug perturbation associations by differential expression of gene following drug perturbation
Measurement: gene expression by RNA-seq

Increased expression (100):
- MACF1 (microtubule actin crosslinking factor 1)
- DST (dystonin)
- TXNRD1 (thioredoxin reductase 1)
- AHNAK (AHNAK nucleoprotein)
- PSD3 (pleckstrin and Sec7 domain containing 3)
- GBE1 (1,4-alpha-glucan branching enzyme 1)
- ASAP1 (ArfGAP with SH3 domain, ankyrin repeat and PH domain 1)
- ZBTB38 (zinc finger and BTB domain containing 38)
- ASAP2 (ArfGAP with SH3 domain, ankyrin repeat and PH domain 2)
- SDCCAG8 (SHH signaling and ciliogenesis regulator SDCCAG8)
- RUNX1 (RUNX family transcription factor 1)
- JUN (Jun proto-oncogene, AP-1 transcription factor subunit)
- ZDHHC14 (zDHHC palmitoyltransferase 14)
- CXCL8 (C-X-C motif chemokine ligand 8)
- HOMER1 (homer scaffold protein 1)
- HDAC9 (histone deacetylase 9)
- ZEB1 (zinc finger E-box binding homeobox 1)
- RERE (arginine-glutamic acid dipeptide repeats)
- CAPRIN2 (caprin family member 2)
- EMP1 (epithelial membrane protein 1)
- BCAR3 (BCAR3 adaptor protein, NSP family member)
- ANGPTL4 (angiopoietin like 4)
- BNIP3L (BCL2 interacting protein 3 like)
- INTS6 (integrator complex subunit 6)
- NPAS2 (neuronal PAS domain protein 2)
- BIRC3 (baculoviral IAP repeat containing 3)
- RAI1 (retinoic acid induced 1)
- RPL4 (ribosomal protein L4)
- TTC3 (tetratricopeptide repeat domain 3)
- AGAP1 (ArfGAP with GTPase domain, ankyrin repeat and PH domain 1)
- MYOF (myoferlin)
- RAPH1 (Ras association (RalGDS/AF-6) and pleckstrin homology domains 1)
- HIVEP2 (HIVEP zinc finger 2)
- CMIP (c-Maf inducing protein)
- GOLGB1 (golgin B1)
- EHBP1L1 (EH domain binding protein 1 like 1)
- CANX (calnexin)
- PRELID2 (PRELI domain containing 2)
- EGFR (epidermal growth factor receptor)
- CFAP299 (cilia and flagella associated protein 299)
- APOLD1 (apolipoprotein L domain containing 1)
- HSPA8 (heat shock protein family A (Hsp70) member 8)
- UPP1 (uridine phosphorylase 1)
- RABGEF1 (RAB guanine nucleotide exchange factor 1)
- ZSWIM6 (zinc finger SWIM-type containing 6)
- KCNMA1 (potassium calcium-activated channel subfamily M alpha 1)
- NEK10 (NIMA related kinase 10)
- PLEKHA4 (pleckstrin homology domain containing A4)
- EIF3A (eukaryotic translation initiation factor 3 subunit A)
- RALGAPA2 (Ral GTPase activating protein catalytic subunit alpha 2)
- GOLGA3 (golgin A3)
- TMED2 (transmembrane p24 trafficking protein 2)
- NCEH1 (neutral cholesterol ester hydrolase 1)
- HDLBP (high density lipoprotein binding protein)
- SAMD4A (sterile alpha motif domain containing 4A)
- ERCC1 (ERCC excision repair 1, endonuclease non-catalytic subunit)
- ETS1 (ETS proto-oncogene 1, transcription factor)
- ADARB1 (adenosine deaminase RNA specific B1)
- PRG2 (proteoglycan 2, pro eosinophil major basic protein)
- ERC1 (ELKS/RAB6-interacting/CAST family member 1)
- APP (amyloid beta precursor protein)
- PPP1R15A (protein phosphatase 1 regulatory subunit 15A)
- LYST (lysosomal trafficking regulator)
- MAP4K4 (mitogen-activated protein kinase kinase kinase kinase 4)
- ZKSCAN1 (zinc finger with KRAB and SCAN domains 1)
- NAV2 (neuron navigator 2)
- UACA (uveal autoantigen with coiled-coil domains and ankyrin repeats)
- DOCK11 (dedicator of cytokinesis 11)
- CACNG8 (calcium voltage-gated channel auxiliary subunit gamma 8)
- LOXL2 (lysyl oxidase like 2)
- ASPHD1 (aspartate beta-hydroxylase domain containing 1)
- MCTP1 (multiple C2 and transmembrane domain containing 1)
- PHF21A (PHD finger protein 21A)
- WDR27 (WD repeat domain 27)
- DOCK1 (dedicator of cytokinesis 1)
- SPTAN1 (spectrin alpha, non-erythrocytic 1)
- ZNF146 (zinc finger protein 146)
- ATP2B4 (ATPase plasma membrane Ca2+ transporting 4)
- SLCO1B3-SLCO1B7 (SLCO1B3-SLCO1B7 readthrough)
- KDM4C (lysine demethylase 4C)
- RGS4 (regulator of G protein signaling 4)
- AHNAK2 (AHNAK nucleoprotein 2)
- UGDH (UDP-glucose 6-dehydrogenase)
- EIF4G1 (eukaryotic translation initiation factor 4 gamma 1)
- AFF3 (ALF transcription elongation factor 3)
- LPP (LIM domain containing preferred translocation partner in lipoma)
- SLC4A7 (solute carrier family 4 member 7)
- PRAG1 (PEAK1 related, kinase-activating pseudokinase 1)
- MLPH (melanophilin)
- ITPR2 (inositol 1,4,5-trisphosphate receptor type 2)
- CEP250 (centrosomal protein 250)
- CRYBG3 (crystallin beta-gamma domain containing 3)
- MYH9 (myosin heavy chain 9)
- PATJ (PATJ crumbs cell polarity complex component)
- EHBP1 (EH domain binding protein 1)
- FER (FER tyrosine kinase)
- GOLGA1 (golgin A1)
- DSPP (dentin sialophosphoprotein)
- CSNK1A1 (casein kinase 1 alpha 1)
- CLIP1 (CAP-Gly domain containing linker protein 1)

Decreased expression (100):
- GAPDH (glyceraldehyde-3-phosphate dehydrogenase)
- VIM (vimentin)
- TMSB10 (thymosin beta 10)
- PTMA (prothymosin alpha)
- POTEF (POTE ankyrin domain family member F)
- MT2A (metallothionein 2A)
- GPRC5A (G protein-coupled receptor class C group 5 member A)
- HSP90AA1 (heat shock protein 90 alpha family class A member 1)
- HMGA1 (high mobility group AT-hook 1)
- HLA-B (major histocompatibility complex, class I, B)
- RPL35A (ribosomal protein L35a)
- FTL (ferritin light chain)
- PABPC1 (poly(A) binding protein cytoplasmic 1)
- SLC38A2 (solute carrier family 38 member 2)
- RPS6 (ribosomal protein S6)
- WARS1 (tryptophanyl-tRNA synthetase 1)
- NUCKS1 (nuclear casein kinase and cyclin dependent kinase substrate 1)
- ACTG1 (actin gamma 1)
- SEMA3A (semaphorin 3A)
- HSPA5 (heat shock protein family A (Hsp70) member 5)
- SERPINE1 (serpin family E member 1)
- RPS19 (ribosomal protein S19)
- ENO1 (enolase 1)
- TPT1 (tumor protein, translationally-controlled 1)
- KMT2E (lysine methyltransferase 2E (inactive))
- LOC112694756 (uncharaterized LOC112694756)
- ERO1A (endoplasmic reticulum oxidoreductase 1 alpha)
- PKM (pyruvate kinase M1/2)
- PRRC2C (proline rich coiled-coil 2C)
- PHLDA1 (pleckstrin homology like domain family A member 1)
- TPI1 (triosephosphate isomerase 1)
- MAP1LC3B (microtubule associated protein 1 light chain 3 beta)
- RPS8 (ribosomal protein S8)
- RBM25 (RNA binding motif protein 25)
- RPL12 (ribosomal protein L12)
- KHDRBS1 (KH RNA binding domain containing, signal transduction associated 1)
- RPS23 (ribosomal protein S23)
- NFAT5 (nuclear factor of activated T cells 5)
- RASSF8 (Ras association domain family member 8)
- RPLP2 (ribosomal protein lateral stalk subunit P2)
- IFITM1 (interferon induced transmembrane protein 1)
- RPL36 (ribosomal protein L36)
- WSB1 (WD repeat and SOCS box containing 1)
- RPL31 (ribosomal protein L31)
- KPNB1 (karyopherin subunit beta 1)
- RPL23 (ribosomal protein L23)
- PFN1 (profilin 1)
- CD44 (CD44 molecule (IN blood group))
- PTPN12 (protein tyrosine phosphatase non-receptor type 12)
- SRGN (serglycin)
- RPS24 (ribosomal protein S24)
- PGK1 (phosphoglycerate kinase 1)
- RPL37A (ribosomal protein L37a)
- GARS1 (glycyl-tRNA synthetase 1)
- EIF4A1 (eukaryotic translation initiation factor 4A1)
- RPL28 (ribosomal protein L28)
- RAB7A (RAB7A, member RAS oncogene family)
- TAPBP (TAP binding protein)
- HLA-A (major histocompatibility complex, class I, A)
- RPL11 (ribosomal protein L11)
- PCBP2 (poly(rC) binding protein 2)
- SMURF1 (SMAD specific E3 ubiquitin protein ligase 1)
- PNISR (PNN interacting serine and arginine rich protein)
- DLG1 (discs large MAGUK scaffold protein 1)
- RPS12 (ribosomal protein S12)
- NAP1L1 (nucleosome assembly protein 1 like 1)
- S100A9 (S100 calcium binding protein A9)
- EGR1 (early growth response 1)
- MAP3K2 (mitogen-activated protein kinase kinase kinase 2)
- PUM2 (pumilio RNA binding family member 2)
- RPLP1 (ribosomal protein lateral stalk subunit P1)
- ARID4B (AT-rich interaction domain 4B)
- RPL26 (ribosomal protein L26)
- TOP1 (DNA topoisomerase I)
- AMBRA1 (autophagy and beclin 1 regulator 1)
- WAC (WW domain containing adaptor with coiled-coil)
- GNAS (GNAS complex locus)
- IFIH1 (interferon induced with helicase C domain 1)
- ENO2 (enolase 2)
- TOP2A (DNA topoisomerase II alpha)
- TRA2B (transformer 2 beta homolog)
- IL1RAPL1 (interleukin 1 receptor accessory protein like 1)
- RPL35 (ribosomal protein L35)
- NAMPT (nicotinamide phosphoribosyltransferase)
- OLA1 (Obg like ATPase 1)
- UBE2D2 (ubiquitin conjugating enzyme E2 D2)
- FOSL1 (FOS like 1, AP-1 transcription factor subunit)
- ZNF207 (zinc finger protein 207)
- SERPINA3 (serpin family A member 3)
- TRA2A (transformer 2 alpha homolog)
- XPO1 (exportin 1)
- B2M (beta-2-microglobulin)
- PTP4A2 (protein tyrosine phosphatase 4A2)
- MATR3 (matrin 3)
- ZNF292 (zinc finger protein 292)
- PPP2R2A (protein phosphatase 2 regulatory subunit Balpha)
- PAFAH1B1 (platelet activating factor acetylhydrolase 1b regulatory subunit 1)
- PDIA3 (protein disulfide isomerase family A member 3)
- ITGB1 (integrin subunit beta 1)
- IFI6 (interferon alpha inducible protein 6)
